Organism: Mus musculus
Source: Enrichr library HDSigDB Mouse 2021
Set type: gene signatures collected for Huntington's disease research
Resource: https://www.hdinhd.org/

Genes (203):
Acadm, Acsm5, Amz2, Ankmy2, Ankrd46, Ankrd6, Ap1s2, Arl4a, Arl6, Armc8, Atp8a1, Atxn3, Atxn7l3b, Bbs4, Bex6, Brdt, Btrc, C1d, Casd1, Ccdc112, Ccdc42, Ccny, Ccsap, Cdc42se2, Cdh7,
Cdkl4, Cdkn2aip, Cep57, Cfap97, Chaserr, Chsy1, Cntln, Coa5, Cpne8, Cstf3, Cyria, Dcph1, Ddx20, Dhx40, Dlx5, Doc2b, Dync2li1, Ebf1, Eda, Ephb6, Ercc5, Ermap, Ewsr1, Exoc6, Fam78b,
Fancl, Fbxo25, Fbxo4, Foxp2, Fus, Gemin6, Ghr, Gmcl1, Gmfb, Gnl2, Gorab, Gpat3, Gpc6, Gpr174, Gria1, Gria2, Gtf2h1, Gucy1b1, Hmgcll1, Hnrnpd, Hnrnpl, Hnrnpr, Hnrnpu, Hp1bp3, Hs3st5,
Hs6st2, Htatsf1, Ica1l, Ift70a2, Ing2, Insm1, Jade3, Kctd8, Kdm4c, Klhl13, Lamb1, Lamp5, Lancl1, Ldb2, Ldha, Lin7c, Lix1, Lmo3, Lmo4, Lpl, Lratd2, Lrrc4c, Lsm8, Mak, Mak16,
Map2k1, Matr3, Mfsd8, Mios, Mmd, Mme, Mpp1, Mpv17l, Msl2, Mtdh, Mterf2, Myh8, Negr1, Nek11, Nfyb, Nkain2, Nol4, Nono, Nsg2, Nt5e, Nucks1, Nup107, Nxph2, Ophn1, Oprk1,
Orc5, Orc6, P2ry1, Parp2, Pbx3, Pex26, Phf14, Pkia, Plaat1, Plpp5, Plppr1, Polr3g, Postn, Prkar2b, Prpf39, Ptpre, Pwp1, Pwwp3b, Qpct, Rab27b, Rab3b, Rap2b, Rapgef6, Rbm24, Rbm48,
Rfx3, Riox2, Rnf180, Rnf32, Robo2, Rpgr, Rtn1, Rundc3b, Scg2, Sdc2, Sec22c, Sema3a, Sema3e, Sertad4, Shroom2, Sirpa, Slc16a2, Slc25a14, Slc25a16, Smpdl3b, Sp3, Spin1, Sppl2a, Ssbp2, Stxbp5l,
Tac1, Taf1b, Terb1, Thumpd1, Timm29, Tll1, Tmeff1, Tmem161b, Trmt6, Tshz1, Tug1, Twnk, Ubqln2, Usp1, Usp3, Vamp4, Vps4b, Wasf1, Wdr17, Wnt2, Wtap, Xrn2, Ypel1, Zfp3, Zfp82,
Zik1, Zmynd11, Zxdb

Gene set: Striatum RNA M41 Module (Lightsteelblue1) PMID26900923
Study: PMID:26900923
